Organism: Homo sapiens
Source: Harmonizome dataset Tahoe Therapeutics Tahoe 100M Perturbation Atlas
Set type: drug perturbation
Association: gene-drug perturbation associations by differential expression of gene following drug perturbation
Measurement: gene expression by RNA-seq

Increased expression (100):
GAPDH, IGFBP3, TMSB10, ITGA2, MT2A, ERC2, VIM, BIRC3, ERO1A, AKAP12, FMNL2, ERRFI1, B2M, RPS12, SVIL, SLC38A2, IFIT2, LOC102724023, ITGB1, HIVEP2, PALM2AKAP2, NDRG1, PTMA, SLC2A3, PBX3,
MACF1, ACTG1, KTN1, IFIH1, HILPDA, RPL36, ANGPTL4, ENO1, MYH9, EIF1, DNER, APLP2, DDIT4, RDX, CERT1, IRAK2, CLIP1, TPI1, ASH1L, SH3KBP1, RPS6, CALM1, JMJD1C, CAP1, ENO2,
CRIM1, KMT2E, ANXA1, MAP2K5, RAI1, ESYT2, RPS23, RIN2, TXNIP, SLC4A7, UHMK1, NBR1, BNIP3L, RPS3, ADM, DSTN, TRAF3, ANKRD37, PNN, ATG5, AGO2, GNAI3, RPLP1, DARS1, MAP3K2,
KIF3A, IRF2BP2, INSIG1, NCOR1, NSD1, CANX, LOC112694756, MAP3K5, AXL, RPL8, VPS13B, TPM3, ELL2, CXCL8, POTEF, CD9, NALCN, NPTN, NSRP1, PPDPF, RPL34, HLA-B, RNF145, TNFAIP3, PYGL

Decreased expression (100):
- HSPA5 (heat shock protein family A (Hsp70) member 5)
- RAD51B (RAD51 paralog B)
- AGAP1 (ArfGAP with GTPase domain, ankyrin repeat and PH domain 1)
- HNRNPA2B1 (heterogeneous nuclear ribonucleoprotein A2/B1)
- FUS (FUS DNA/RNA binding protein)
- DST (dystonin)
- WAC (WW domain containing adaptor with coiled-coil)
- ABL2 (ABL proto-oncogene 2, non-receptor tyrosine kinase)
- ZBTB20 (zinc finger and BTB domain containing 20)
- THSD4 (thrombospondin type 1 domain containing 4)
- ZSWIM6 (zinc finger SWIM-type containing 6)
- HMGA2 (high mobility group AT-hook 2)
- ATM (ATM serine/threonine kinase)
- HNRNPC (heterogeneous nuclear ribonucleoprotein C)
- SPAG9 (sperm associated antigen 9)
- IMMP2L (inner mitochondrial membrane peptidase subunit 2)
- GOLGA4 (golgin A4)
- INTS6 (integrator complex subunit 6)
- NUFIP2 (nuclear FMR1 interacting protein 2)
- GNAS (GNAS complex locus)
- ZNF638 (zinc finger protein 638)
- WNK1 (WNK lysine deficient protein kinase 1)
- SLC2A13 (solute carrier family 2 member 13)
- TAF1D (TATA-box binding protein associated factor, RNA polymerase I subunit D)
- PCCA (propionyl-CoA carboxylase subunit alpha)
- TRIP12 (thyroid hormone receptor interactor 12)
- ARB2A (ARB2 cotranscriptional regulator A)
- EEF2 (eukaryotic translation elongation factor 2)
- EFNA5 (ephrin A5)
- GPC6 (glypican 6)
- ZFAND3 (zinc finger AN1-type containing 3)
- SMYD3 (SET and MYND domain containing 3)
- PRELID2 (PRELI domain containing 2)
- DIAPH3 (diaphanous related formin 3)
- HSP90B1 (heat shock protein 90 beta family member 1)
- PCBP2 (poly(rC) binding protein 2)
- PRSS23 (serine protease 23)
- LRPPRC (leucine rich pentatricopeptide repeat containing)
- LMO7 (LIM domain 7)
- TCF12 (transcription factor 12)
- UBC (ubiquitin C)
- DPYD (dihydropyrimidine dehydrogenase)
- NF1 (neurofibromin 1)
- ZC3HAV1 (zinc finger CCCH-type containing, antiviral 1)
- EXOC4 (exocyst complex component 4)
- AEBP2 (AE binding protein 2)
- PICALM (phosphatidylinositol binding clathrin assembly protein)
- TAS2R14 (taste 2 receptor member 14)
- SREK1 (splicing regulatory glutamic acid and lysine rich protein 1)
- TBL1XR1 (TBL1X/Y related 1)
- MYO9A (myosin IXA)
- SEC31A (SEC31 homolog A, COPII component)
- TAF15 (TATA-box binding protein associated factor 15)
- SOD2 (superoxide dismutase 2)
- TNKS (tankyrase)
- PRH1 (proline rich protein HaeIII subfamily 1)
- PRKDC (protein kinase, DNA-activated, catalytic subunit)
- IGF2BP3 (insulin like growth factor 2 mRNA binding protein 3)
- RAB10 (RAB10, member RAS oncogene family)
- PRKCE (protein kinase C epsilon)
- RABGAP1L (RAB GTPase activating protein 1 like)
- PHLDB2 (pleckstrin homology like domain family B member 2)
- IARS1 (isoleucyl-tRNA synthetase 1)
- SCLT1 (sodium channel and clathrin linker 1)
- VPS53 (VPS53 subunit of GARP complex)
- RPS27A (ribosomal protein S27a)
- HYCC1 (hyccin PI4KA lipid kinase complex subunit 1)
- PPP1R10 (protein phosphatase 1 regulatory subunit 10)
- DENND1A (DENN domain containing 1A)
- SPRED2 (sprouty related EVH1 domain containing 2)
- PTPRK (protein tyrosine phosphatase receptor type K)
- MARK3 (microtubule affinity regulating kinase 3)
- CTNNB1 (catenin beta 1)
- USP34 (ubiquitin specific peptidase 34)
- HNRNPU (heterogeneous nuclear ribonucleoprotein U)
- KMT2C (lysine methyltransferase 2C)
- DENND5A (DENN domain containing 5A)
- NINL (ninein like)
- CNNM2 (cyclin and CBS domain divalent metal cation transport mediator 2)
- CTNNBL1 (catenin beta like 1)
- SEM1 (SEM1 26S proteasome subunit)
- MDGA2 (MAM domain containing glycosylphosphatidylinositol anchor 2)
- MCTP1 (multiple C2 and transmembrane domain containing 1)
- ANKRD36C (ankyrin repeat domain 36C)
- BRIP1 (BRCA1 interacting DNA helicase 1)
- CMIP (c-Maf inducing protein)
- SRPK2 (SRSF protein kinase 2)
- DYNC1H1 (dynein cytoplasmic 1 heavy chain 1)
- SERPINE2 (serpin family E member 2)
- CAMTA1 (calmodulin binding transcription activator 1)
- ASXL1 (ASXL transcriptional regulator 1)
- CBFA2T2 (CBFA2/RUNX1 partner transcriptional co-repressor 2)
- ACBD6 (acyl-CoA binding domain containing 6)
- BCKDHB (branched chain keto acid dehydrogenase E1 subunit beta)
- MBNL1 (muscleblind like splicing regulator 1)
- MSN (moesin)
- RPTOR (regulatory associated protein of MTOR complex 1)
- PDCD6IP (programmed cell death 6 interacting protein)
- NAV2 (neuron navigator 2)
- WWOX (WW domain containing oxidoreductase)

Set: Celecoxib_SW 1271
Celecoxib perturbation in SW 1271 cell line (Tahoe Therapeutics)
